Organism: Rattus norvegicus
Source: Enrichr library TG GATES 2020
Set type: genes differentially expressed in rat or human cells and tissues after a compound
Resource: https://toxico.nibiohn.go.jp/english/

Genes (175):
Nup98, Cxcl13, Cyp26b1, Stx18, Pla2g12a, Mdfic, ZNF436, Ppan, Irs2, Spry1, Klf2, Cytip, Csnk1g3, Dusp1, Kank2, Rin2, Bet1l, Nedd4l, Tstd1, Tbc1d9, Myc, Ly75, Akr7a3, Ankrd11, Etv6,
Cib2, Slco1a4, ZFP750, Kcnk5, Bcar3, Smad7, Plekhb2, Riox1, Anxa7, Pfkfb1, Rbm39, Cert1, Tnrc6b, Rgs3, Zeb2, Zfp90, Hycc2, Pdgfrb, Rbms3, Inhba, Pkib, LOC134484068, Tle1, Eif4ebp3, Cdc50b,
Slc34a2, Xbp1, Xk, Prkar2a, Chd9, Ctdspl, Nfil3, Gadd45a, Pde4b, Sgms1, Tatdn3, Sv2b, Lox, Klf3, Cep170, Shb, Rbm48, Bcl6b, Rrs1, L3mbtl3, Rarres1, Stim2, Fam89a, Hmgcr, Tet3,
Stambpl1, C5l1, Slc6a6, Srsf5, LOC100909928, Tmem39a, Per2, Sik1, Pprc1, Ephx1, Plekhf1, Efna1, Stard13, Nfe2, Gpr146, Nfat5, Arhgap24, Zscan26, Tmem47, Zfp189, Xiap, Ugt2b1, Reep6, Zswim6, Tnrc18,
Irf2bp2, Ephb6, Eepd1, Apoa4, Cxcl1, Gadd45g, Lpin1, Phldb2, Pnisr, Dapk1, LOC100912151, Epha3, Scd, Lmo7, Nlk, Smad3, Nek7, Tsc22d1, Rmdn2, Rchy1, Sltm, LOC100912093, Idi1, Fkbp5, Foxo3,
Kank1, Spata13, Rarb, Golm1, Tom1l2, Lrat, Rapgef4, Slc1a4, Spag9, Mtmr7, Ccnd1, Poteml2, Nr0b2, Bcl2l11, Raph1, Cish, Por, Znrf3, Usp1, Mpzl2, Cyp1a2, Vnn1, Dusp6, Il6r, LOC102546992,
Rreb1, LOC102555400, Ier2, Wsb1, Eva1a, Tgif1, Sesn2, Arhgef26, Lrrc8d, Gsta3, Mapkapk3, Glcci1, Cldn10, Pcdh18, Atp2b2, Nedd9, Eif2ak3, Prox1, Esrrg, Hacl1, Pabpn1, Nabp1, Cry2, Hes1, Rnf113a2

Set: 28d KC
